Set: BRD-K27384243
Species: Homo sapiens
Database: Harmonizome dataset LINCS L1000 CMAP Chemical Perturbation Consensus Signatures
Set type: small molecule perturbation
Association: gene-small molecule associations by differential expression of gene following small molecule perturbation
Measurement: gene expression by L1000 assay

Increased expression (280):
MYH4, SYPL1, DRAP1, PYCR1, TMCO1, PRAMEF11, FGF5, LBR, PRKACA, BECN1, TP73, FAT1, NFIX, MGAT5, FDFT1, VAV1, PLSCR1, NIPAL3, SLC66A1, CPNE3, PTGS2, TESPA1, MCCC1, GIPC1, ADAM9,
NUP133, SLC1A6, SETD1A, PA2G4, RBPJL, MROH7, PFDN2, CLK2, PCCA, SAA3P, TYK2, RAD23A, ANXA4, S100A3, PDE1B, ALDH9A1, EIF4G1, MECOM, OTOF, TWSG1, CYP2A13, PROP1, LRRC36, WDR91, FAM30A,
TAL1, AQP6, LRPAP1, PPIF, TMC6, EMC1, C11orf16, NRDC, STX4, HAS2, MED4, BTG2, MUC1, PCYOX1L, PSMB1, CEACAM3, PSMC1, ERMP1, COLEC12, HSD17B10, ADRB1, KPNA3, LAPTM4B, C11orf21, LINC00652,
GDF11, YES1, SLC29A2, ARHGAP22, POP4, BSPRY, ATP1B1, AMHR2, ADIPOR1, ULBP1, PSMD2, PLEKHA4, DPF1, PSME3, VIPR1, TSPAN32, PBX2P1, TRO, HTATSF1, POGK, B4GALT3, CR2, TSPO2, AKAP4, SPTSSA,
GYPB, TNNI3, GJA8, CYP4F12, KISS1, MLF1, ZNF778, TNFRSF13B, SCGB1A1, VAMP4, TUBG1, KCNQ4, GP2, SLC18A3, GRIK4, EPCAM, USP24, TXNRD1, TOMM34, ATP2C1, NT5DC3, TSSK1B, CDC50A, YBX2, LPGAT1,
CNGB3, AARSD1, NPLOC4, CARM1, CARD14, SDC4, LAMP3, RBM4, MARCO, FOXRED2, AMBN, ZDHHC14, TM7SF3, EIF2B5, REXO5, WNT5B, NDUFS2, DNMT1, APMAP, TRIM17, TRAM2, TFRC, TRIM46, WWC2, MEA1,
GOT2, CYP2F1, CASR, ADAM5, PNLIPRP1, CTDSP2, FOXK2, PSMB6, NAA50, DLX6, TTC4, ICAM4, TMED1, UCP1, NOTCH4, TNFRSF10B, HTR5A, GH2, MRPL12, SEMA3A, BARX1, DEDD, MTSS2, OR1D2, SEMA4F,
UBXN4, UPK2, TUFM, PLPPR2, SF3B2, POLR2H, LDB1, PSME4, MIS18A, DLX4, CLCNKB, RRP1B, LINC03124, CC2D1A, KRR1, PSTPIP2, SGK2, SSTR4, SLC1A5, KSR1, DCBLD2, RARG, DRC11, DUS1L, ELOVL5,
EPOR, IL23A, SHMT2, FUCA1, GLO1, YIPF2, API5, MUC4, ASCC2, TP53TG5, FNDC8, EIPR1, NDC1, ACAP2, TK1, RPA1, SUMO1, ZNF324B, CCNE1, AGFG1, SFTPD, ATP5MC1, LRPPRC, FGF23, HIGD1B,
GNG5, GFPT1, SIL1, KCTD20, OPA1, RAB25, HEATR6, KCNE2, CCT7, PHB1, ZNF710, EIF2B3, METTL13, B3GAT3, DHX16, POLR1C, INO80D, TEX30, HS2ST1, ASF1B, CTCF, CHIA, SLC38A12, SMARCD2, AGER,
FGG, GPR3, MPZL1, TNPO1, APH1B, DAPK2, CASS4, MRPL58, TLX1, PCYT2, E2F6, PRDM9, MLEC, POU3F4, GAS6, FAM120A, UBOX5, MEPE, ETF1, BPIFA1, OSBPL9, CDC25B, ANKRD27, CLDN14, ANXA7,
RRAS2, MRPL9, SLC2A8, AUP1, CGREF1

Decreased expression (250):
NOP53, MYT1L, ZNF189, C1S, PPP2R2B, MAGI1, CRYBG3, SH3GL2, MAFB, CXCL14, ADAM12, ARAP2, TAC1, SLC75A1, AAK1, STMN2, DIO2, CDO1, TAGLN, NIPBL, CDH12, DCLK1, RB1CC1, ZZEF1, SLC25A6,
GAREM1, FAM193A, POU4F2, PCDH8, MYO1E, TMEM50A, RNF44, SMPDL3A, SPOCK1, TBR1, GPRASP1, A2M, SNAP91, SLC26A3, GPM6B, MAEA, SULT4A1, PLIN4, ZNF770, CCSER2, SV2B, FAM13B, OLAH, AMPH, TDRD7,
SOWAHC, NEURL1, GBA3, ATP5MC2, CHST7, VSTM4, RAB6B, CHGA, RPH3A, WRNIP1, NEUROD2, IL18, CXCL9, PPP1R12B, MTTP, APOBEC1, CYP2C18, B3GALT4, FBLN5, RPA4, KIF16B, ADH6, CHIC2, KBTBD11, CAMTA1,
ARL14, DDT, LINC01587, RPS27A, SLC12A3, SULT2A1, GRB10, PLEKHA5, GAS2, TLK2, SERPINB9, CSF1R, RBM41, PTPRH, PNMA1, RBM48, GKN1, ERC2, CHGB, FRZB, HEPH, HBP1, LGR4, PNMA2, MYL9,
CADPS, ATG13, CBLB, TUBB4B, KCNK12, ETNPPL, COL1A1, MT4, SLC24A3, IVL, GLP2R, ANK2, MAGEL2, BASP1, SULT1E1, BAHCC1, GRM6, PCSK5, RTN1, VIP, CENPF, EDNRB, HESX1, SLC1A3, CEP72,
SCAND1, FAIM, SPAG11B, TTYH1, DACT1, TLE1, MYRIP, MAB21L1, CEP135, GDPD2, TSC22D2, CASD1, ICE1, LYST, HELZ, PTPRD, RNMT, SAP30L, PAGE1, CRIP2, NPY, MPHOSPH8, DNAJC6, ADAM7, COX6A1,
ZNF264, UGT2A3, ANXA10, TNN, ZKSCAN7, PTCH1, ZMAT4, TAAR3P, SEC61G, HMG20B, PARP6, KCNMB1, ADAMTS5, ZNF292, LDB2, MT1F, TUBB4A, LGI1, CLTB, DSG1, SH2D1A, SPARCL1, BRINP1, SNTG2, FCGR1A,
WASL, ATP5ME, LIPC, UBXN2B, TCTN1, ACOX3, AGAP1, LMOD1, AFF2, ZBTB10, CRISP1, MOG, CD3E, CYP7A1, COX5B, FGL2, PSEN1, MCF2L2, JRKL, FZD4, OR2W1, OR2B2, NACAD, BRD1, HES1,
HAND2-AS1, CNR1, TRAF6, PIGG, ASPN, PIH1D1, BEAN1, ZHX2, ELAPOR1, PPBPP2, ZBTB24, SKIL, EEF1D, ABCA2, TOX3, ZNF423, CYP3A5, DLGAP2, ACE2, EDDM3B, CNGA3, NDN, SERPINB1, CSRP1, SST,
PTPRN2, RNASE3, CPEB1, KIF5A, TBC1D19, KRT2, KRTAP4-7, FLVCR2, GIPC2, TRMT2B, ZNF410, UCKL1, RPL13, WDFY3, CUL3, RNF4, CALML4, NFASC, MXRA7, NR1H3, SLC7A9, NUSAP1, RPL12, GRM3, RPL11
